Organism: Homo sapiens
Source: Harmonizome dataset LINCS L1000 CMAP Chemical Perturbation Consensus Signatures
Set type: small molecule perturbation
Association: gene-small molecule associations by differential expression of gene following small molecule perturbation
Measurement: gene expression by L1000 assay

Increased expression (304):
FEZ1 ASCC3 MIEF1 CDK2 ZNF550 DCTD MOB1A GYG2 JPT2 UFM1 FBXL7 PIEZO2 IQGAP1 PPIP5K2 XPOT LUC7L2 HSD17B1 GFRA3 TMEM109 CBX1 RALB CDH5 HNRNPA2B1 ZNF106 NDST4
ATP8B3 FAT4 RS1 PPP1R17 GRP APLP2 SOX10 CCT5 GJA5 CDK5R1 HBE1 RAMP2 IL3 FHOD3 GPR15 OTUD4 IPO8 PHF10 DONSON ANP32E PRDM13 WNT7A LRRC3 OR2F2 RBMY2FP
PRRC2C TRHR METTL13 DOCK10 BAHD1 TGOLN2 FAM20B PRAMEF11 MYO10 INSL6 TNNI3 WNK1 POU3F3 DKK4 PRDX6 OR11A1 FDPS TACR3 C6orf62 IKZF3 DHX15 ZNF391 OTUB2 GRIK4 ADCY7
C5orf22 HERC2P3 MYH4 CTNNA1 KANSL3 ARHGAP19 XPO1 HLA-C AMBN RAB30 ZNF638 EFCC1 ARHGEF15 RPS6KA6 MDFIC TJP1 LAMB1 CALCB CARD14 ERBIN IARS1 DEK PRAMEF12 SRSF7 FOXD3
FOXD2 IL9 CST5 PRRG3 HSP90AB1 SKA1 ZNF215 MFGE8 DHX9 SMAD9 SMARCC1 IVNS1ABP NBR1 OR51E2 SEC14L1 PITPNM3 GPR68 RHOA QTRT2 PTPRZ1 MACROH2A2 HSPA4 ZNF41 KCNK2 TRIM22
GJC1 MIA KLHL11 MTO1 COLEC12 DNAJC2 GPR87 MYO3A RMND5A ADAR PNOC ZNF682 GOLPH3 NELL2 ZNF749 CAPRIN1 ASB4 CBX2 TNFAIP1 SUPT20H ZC3H13 HCN4 POM121L2 EIF2S2 PCBP1
USP1 OR10H2 HOXC13 TCP11L1 TAB2 ST8SIA2 ITPRID2 ZNF460 CCL1 PARVB ERMP1 FBXL5 LCN1 OR1A2 TMED10 TUG1 MCF2 TGM2 NOTCH2 KCNK13 CCT2 MDC1 NPBWR2 AP2B1 PSMB8
DUSP14 RBM23 ECPAS FBXW11 VAPB ADGRE1 OR6A2 ULK4 SLC24A2 SMC1A TSPAN8 OR7A10 SOX5 HNRNPU SKIC3 ETS1 PITPNB ACSL1 SLC4A10 ABCF2 NCBP1 CCT3 TATDN2 WWTR1 HTR1D
NCSTN FUS SRY TARS1 SERBP1 CLDN11 RLN1 TSSK1B ADAM29 GABRR1 CALCRL DKK3 ZNF711 IL4 RANBP9 CD8B TOB1 MAL FAF1 KIF2A ANAPC1 ACTR2 KCNE2 CASK TLX1
IK TJP2 MSH4 CA6 KRTAP9-9 IFI44 GAS8-AS1 SRF TDRKH NKX6-1 SP2 LGALS14 SMPD3 GCM1 S100A5 SMARCA5 GLO1 CDK17 ZNF532 FBXO24 FKBP10 TCP1 RAP1B SMARCA2 TAF6L
HLCS TAF9B PTPRJ CLEC2D DUSP11 ZNF480 TIE1 EPRS1 HNRNPD ZNF217 ZNF549 TNP2 TSPAN32 NFYB SMC4 POLR2D TEX261 SIGMAR1 ARNT PROP1 TGM5 APOL6 LCP1 KCNG2 SLC39A1
DRC11 ANGPT2 ZBTB14 IL10RA FGF22 ADNP SPG21 PCDHGB4 EPHA5 GJB5 PSIP1 FAM168B RAB3D ROCK1 NOAZFP SOHLH2 CD4 ISOC1 DNAJC17 ZNF81 VPS39 SSTR4 TRAPPC10 AMHR2 SAMHD1
HAX1 COL4A2 HNRNPR SP140

Decreased expression (238):
LHPP, WSB1, DCAF13, PDP1, NFAT5, KLF9, FHIT, RAB31, RASA2, GRAMD4, SURF1, KIAA0319L, CFAP74, BBX, LDLRAD4, SLC8A2, VPS51, CERT1, PPP2R5E, CPNE1, SPSB3, UNC13A, EIPR1, PKIG, ADM,
ZNF423, USP14, COX11, IL1B, CNPPD1, CXCL3, GTPBP8, ZBTB43, ENC1, NUFIP1, MILR1, MMP9, KIF3B, ATP2A3, SIGLEC15, ZNF91, LDAF1, MT1F, ICOSLG, RETN, INTS11, KYAT1, MUTYH, TMEM260, NFKBIA,
ABHD18, MYF5, TMEM212, JUND, PTGDR2, KRAS, CUL5, TFB1M, OTUB1, VPREB1, ZC4H2, LYRM4, FLCN, PIN4, MACROD1, RPH3A, CD28, RHOB, RYBP, ZNF430, PIGQ, CIB1, WRNIP1, ZNF224, LRRK1,
TBC1D8B, NPRL2, GPBP1L1, NRIP3, RIN2, TERF2, AMPD3, TSPOAP1, IQCK, GABRD, RSRC1, DHDDS, TMEM51, SEC31B, C1orf54, APOA2, IGLL1, WDFY3, RALY, CXCL2, SRPRB, JUP, AGAP2, ADGRG3, PARL,
RUFY3, AKR1A1, LINC00339, AGO3, ELMO3, ARMCX4, SERGEF, KIAA0319, PFN2, CEP104, ZNF93, ABHD14A, DYNC2LI1, ERCC1, SDC2, CYP2A13, NUBPL, FAM13A, OPHN1, RALGDS, POLR2C, STX8, MRAP, GABRA1, PSD3,
CSF1, RGS16, CCDC15, RAB1B, PLPBP, LRRN2, CCL20, ZNF148, PLPP3, VPS11, CXCL8, PTK2B, DSN1, S100A14, SCIN, DCP1A, EIF2D, ALPK3, ABHD2, GULP1, LLGL2, ICAM1, GPR162, FAM193B, FOS,
PKDREJ, ZNF124, IGSF6, PPFIBP2, SOBP, VSIG10, ERLIN2, EFNB2, GABRB1, CD68, ABCB7, RRAGC, ABI3BP, MICAL1, IFT38, ASB13, PYROXD1, C3AR1, ZNF580, STUB1, LZTFL1, SCAND1, ARID5A, ADAMDEC1, CD82,
TNFAIP8, SYT17, MAPK8IP3, SLC66A2, SLC44A1, CLSTN3, NDUFS7, NSMCE4A, RAB20, FOLR3, CDK14, AIP, CORO1B, IFT46, SCD5, ZNF85, PPP3CC, PFDN5, MT1E, GLA, SMURF2, CNPY4, IFT88, RRAGD, LTK,
SPEG, CLCN4, GOLIM4, KHDRBS3, KLF2, CDH22, LRCH1, AAK1, G6PC2, ECI1, RASGRP2, TCL6, MRPL4, KLHL26, RBM12B, ZC3H12A, CCDC81, ARMCX6, TMEM63A, BMP2K, FPR1, MMP8, C8orf44, KLF7, WWOX,
ADGRE2, METTL22, SHBG, FOXO3, SRI, HIP1R, PIK3IP1, LDB1, H2AX, MYL6B, GRM1, CPPED1, PLSCR4

Set: clidinium
The ester resulting from formal condensation of benzilic acid and 3-hydroxy-1-methyl-1-azoniabicyclo[2.2.2]octane. It is used, generally as the bromide, for the symptomatic treatment of peptic ulcer disease and also to help relieve abdominal or stomach spasms or cramps due to colicky abdominal pain, diverticulitis, and irritable bowel syndrome. (Chemical Entities of Biological Interest Ontology, CHEBI_3743)
